# Mycophenolate Mofetil-63 mg/kg in CMC-Rat-Bone marrow-3d

Organism: Rattus norvegicus
Source: Enrichr library DrugMatrix
Set type: genes differentially expressed in rat or human cells and tissues after a compound
Resource: https://ntp.niehs.nih.gov/drugmatrix/

Up-regulated or higher (321):
Trappc13, Ppa1, Tcp1, Cox5a, Arl8b, Lgalsl, Ttn, Cstb, Cisd1, Psme1, Osbpl9, Cebpd, Cotl1, Psma6, Ankrd13c, Pnp, Cma1, Mogs, Rbbp7, Acta2, Ppp1r18, Sptlc1, Psme2, Serbp1, Exosc4,
Arhgdib, Emc10, Atp5f1a, Cdk19, Wdr18, Sf3b2, Laptm5, Ogfrl1, C2, Cdc42, Col1a1, Mtarc2, Nomo1, Sub1, Prps1, Gusb, Pmpca, Zfp36l2, Galnt2, B3GNT1, Psmc1, Cdh1, Nap1l4, Dab2ip, Hspa5,
Jchain, Fbl, Cd63, Rps19, Itpa, Skap2, Gbe1, Cd74, Rps10, Cr1l, Fam98b, Cdv3l1, Hopx, Nedd8, Rbpms2, F5, Gstp1, Rpl23, Tagln2, Ldhal1, Lcp2, Cuta, Shisa5, Rpl35a, Dnajc15,
Arrb2, Tpm2, Lcn2, C1qc, Eif3h, Plac8, Fkbp11, Prr13, Rps8, Ndufa3, Hmgn3, Fermt3, Actl6a, Mif, Chst12, Rpl39, Pcbp1, Arhgap45, Gmfg, Hspe1, RT1-DMb, Tmem43, Tomm22, Vim, Arhgef3,
Hp, Trappc6a, Rgs2, Cbfb, Wdr13, Lat, Fcna, Fcnb, Tmem147, Pgam1, Slc12a2, Rps3a, Fen1, Rps17, Immt, Rps11, Hnrnpk, Pitpnb, Pttg1ip, Sypl1, Rexo2, Usp5, Anxa1, Trex1, Arap1,
Rps15, Trap1, Arl6ip5, Mrfap1, Arl2bp, Zfp644, Rtcb, Snw1, Park7, Npm1, Ehd1, Macroh2a1, Clk4, Rasa3, Diaph1, Ctla2a, Rab24, Sod2, Ccnd2, Eef1b2, Capg, LOC120101643, Col6a3, Timm10, Chmp5,
LOC685548, Nkg7, Rab38, Itm2c, Mrpl17, Mfn2, Hexa, Casp2, Unc93b1, Psmd2, Tln1, RT1-DMa, Yrdc, Septin5, Vdac2, Tm9sf2, Nsun2, Acaa2, Tes, Tmem256, Nipsnap3a, Tmod3, Tbca, Lsm5, Psme4,
Rilpl2, Ly86, Npy, Nifk, Cwc27, Mrps33, Stat3, Psmg1, Rps6, Snrpel1, Gnb1, Ywhah, Eif2s2, Spcs3, Ilk, Hemk1, Vwf, Cd47, Flna, Lypla2, Jak3, Septin9, Rab11a, Prpsap2, Btf3,
Pcolce, Atp6v1a, Cd14, Baz1b, Sae1, Phb2, C1qb, Sumo3, Wdr83os, Sparc, Rbis, Cxcl12, Rbm17, Atp6ap2, Rassf5, Pdlim1, Trappc2l, Eif4e, Tnc, Rpsa, Acsl4, Txn1, Slc40a1, Tmem50a, Akr1a1,
Rnpep, Prdx1, Polr2g, Prg2, C1qbp, Irf9, Cggbp1, Pan3, Ldha, Bzw2, Snx5, Pgk1, Rhog, Nme2, Stmn1, Ifngr1, Tyrobp, Rnaset2, Sh3bgrl3, Ptdss1, Ccl6, Luc7l2, Txnip, Cavin2, Mgmt,
C1qa, Psmb3, Ntmt1, Hspa8, Cnot9, Psma5, RGD1563521, Hmgn1, Srgn, Atp5mc3, Eif2s1, Cln6, Ahcy, Trim27, Ndufb7, Nup93, Lyar, Sirt7, Oas1k, Cbln2, Rsl1d1, Ptpn6, Tmed7, Lgals3, Klf6,
Psma4, Ndufa5, Rfx7, Bri3, Tmed9, Ssr2, Ubl3, Rpl21, Pum3, Fgl2, Ggh, Ostf1, Hnrnpm, Cdk9, Ap2m1, Nfe2l2, Stk10, S100a4, Pacc1, Wdr1, Cops4, Bola1, HIAT1, Stt3b, Lamtor2,
RGD1561181, Glul, Nop58, Rps20, Pts, Ptpn11, Anapc5, Cdc50a, Uba2, Rpia, Selenoh, Rpl32, Coxfa4l3, Pias1, Fcgrt, Gripap1, Aif1, Nap1l1, Sod1, Cfl1, Uqcrh

Down-regulated or lower (279):
Prdx2, Cyb5a, Tprg1l, Atp1a2, Plcl2, Fam89b, Ptp4a3, Limd2, Cd37, Blk, Fmnl3, Babam2, Fam174a, Slc7a9, Hck, Ucp2, Gclm, Memo1, Rnps1, Lyl1, Haus4, Psmd13, Dynll1, Pcna, Ppp1cc,
Kcna2, Fem1b, Mpp1, Ccni, Nup210, Ebf1, Nedd4l, Abtb1, Atosb, Vps51, Tuba1b, Urod, Mkrn1, Zfand6, Khk, Ctbp1, Usp7, Bloc1s2, Numa1, Tpt1, Slpi, Mxd3, Mmp2, Syk, Tubb5,
RGD1564906, Hmbs, Hnrnpa1, Ewsr1, Hal, Ghdc, Tpm4, Ncaph2, Hnrnpf, Bnip3l, Cd36, Alad, Ctse, Nudt4, Syvn1, Lig4, Rapsn, Ifit1, Smad5, Dstn, Ubqln1, Dazap1, Rai14, Gsta2, Serpina3m,
Zbtb7a, Nlgn2, Baat, Smox, Zfhx4, Dusp2, Abcb10, Atp5mc1, Hmgb2, Hbp1, Tcf19, Stradb, Hrg, Fth1, Orm1, Wdr45, Tfrc, Adprs, Tmod1, Ogt, C17h6orf62-ps1, Usp32, Srsf11, Anp32e, Bpgm,
Pklr, Bap1, Ing4, Arl5c, Kifc1, Selenbp1, Cmpk2, Hipk1, Pabir1, Kel, Rb1, Popdc2, Eef1e1, Rpl10a, Lyz2, Ifrd2, Phospho1, Tacc3, Dhrs11, Pcsk7, Phf2, Isca1, Lbr, Dhrs1, Gldc,
Snx3, Tmcc2, Urah, Fn3k, Nfe2, Prc1, Med25, Lig1, Smco4, Cnn2, Sert1, Mki67, Slc30a9, Nptxr, Mybl2, Raly, Kmt2b, Trir, Slc4a1, Cpeb4, Gda, Trak2, Fech, Gss, Cxxc5,
Cirsr, Srsf5, Cox7b, Ccna2, Hbs1l, Fam117a, Ubqln4, Emb, Tor1aip1, Nop53, Gtpbp2, Top1, Gypc, Als2cl, St3gal5, Amfr, Gata1, Ypel4, Creg1, Tacr1, Ybx1, Dennd4b, Maf1, Tcp11l2, Minpp1,
Furin, Rgr, Atp1b3, Ybx3, Nxt1, Cnp, Med1, Stmp1, Map2k5, Dek, Slc6a18, Arhgef18, Hip1r, Ca2, Prf1, Xpo7, Ddx27, Cib1, Ypel3, Fbxo7, Fam111a, Atp6v0b, Mmp14, Cdip1, Rec114,
Incenp, Mob2, Alox15, Kat2b, Wbp2, Guk1, Slc3a2, LOC120102456, Arpc1b, Adora3, Pecr, Dapk1, Rnf10, Scn4a, Mag, Bola3, Glod5, Pgap6, Kcnn4, Gadd45a, Rpl29, Cltc, Rmnd5a, Arf5, Mgat3,
Ndel1, Cdr2, Slc16a1, Bcas2, Ppm1a, Akt2, Sugp2, Inhbe, Rrm1, Cdkn3, Glcci1, Carhsp1, Capn15, Ube2b, Cdc25b, Taldo1, Ppp1r9b, Pld2, Cyb561a3, Slc2a8, Slc7a7, Btg2, Gpcpd1, H2ax, Rsad2,
Hemgn, Rpl10, Nedd4, Banf1, Prph, Chst10, Sdcbp, Eif4e2, Mpst, Alas2, Abcb6, Ppp4r3a, Mrps5, Arl4a, H2az2, Cnot8, Sars1, Pip4k2a, Dennd5a, Asns, Tspan8, Faap24, Bach1, Ikzf5, Cnppd1,
Lcp1, Hmga2, Lrba, Rack1
